Fenofibrate_NCI-H1792
Homo sapiens, Harmonizome dataset Tahoe Therapeutics Tahoe 100M Perturbation Atlas

Fenofibrate perturbation in NCI-H1792 cell line (Tahoe Therapeutics)

Set type: drug perturbation
Association: gene-drug perturbation associations by differential expression of gene following drug perturbation
Measurement: gene expression by RNA-seq

Increased expression (100):
- FNDC3B (fibronectin type III domain containing 3B)
- PDE4D (phosphodiesterase 4D)
- SDK1 (sidekick cell adhesion molecule 1)
- AGAP1 (ArfGAP with GTPase domain, ankyrin repeat and PH domain 1)
- SIPA1L1 (signal induced proliferation associated 1 like 1)
- FAM20C (FAM20C golgi associated secretory pathway kinase)
- HIVEP2 (HIVEP zinc finger 2)
- SOD2 (superoxide dismutase 2)
- GRB10 (growth factor receptor bound protein 10)
- EFNA5 (ephrin A5)
- SMAD3 (SMAD family member 3)
- MAP4K4 (mitogen-activated protein kinase kinase kinase kinase 4)
- VEGFA (vascular endothelial growth factor A)
- NAV2 (neuron navigator 2)
- CD44 (CD44 molecule (IN blood group))
- CAMK1D (calcium/calmodulin dependent protein kinase ID)
- EEF1A1 (eukaryotic translation elongation factor 1 alpha 1)
- GPRC5A (G protein-coupled receptor class C group 5 member A)
- AKAP13 (A-kinase anchoring protein 13)
- DSCAM (DS cell adhesion molecule)
- TRIO (trio Rho guanine nucleotide exchange factor)
- HSPA5 (heat shock protein family A (Hsp70) member 5)
- SIK3 (SIK family kinase 3)
- ITPR1 (inositol 1,4,5-trisphosphate receptor type 1)
- ENO1 (enolase 1)
- MAGI2 (membrane associated guanylate kinase, WW and PDZ domain containing 2)
- ITGB1 (integrin subunit beta 1)
- ATXN1 (ataxin 1)
- NHS (NHS actin remodeling regulator)
- CXCL8 (C-X-C motif chemokine ligand 8)
- PTPN12 (protein tyrosine phosphatase non-receptor type 12)
- RBM39 (RNA binding motif protein 39)
- CDH13 (cadherin 13)
- UBR5 (ubiquitin protein ligase E3 component n-recognin 5)
- ELL2 (elongation factor for RNA polymerase II 2)
- ABTB2 (ankyrin repeat and BTB domain containing 2)
- ANKRD11 (ankyrin repeat domain 11)
- ARHGAP5 (Rho GTPase activating protein 5)
- GBE1 (1,4-alpha-glucan branching enzyme 1)
- OSMR (oncostatin M receptor)
- SEPTIN9 (septin 9)
- FAM107B (family with sequence similarity 107 member B)
- ITGA2 (integrin subunit alpha 2)
- RBMS3 (RNA binding motif single stranded interacting protein 3)
- MYH9 (myosin heavy chain 9)
- HNRNPA2B1 (heterogeneous nuclear ribonucleoprotein A2/B1)
- HIF1A (hypoxia inducible factor 1 subunit alpha)
- PRELID2 (PRELI domain containing 2)
- UBC (ubiquitin C)
- UBE2E2 (ubiquitin conjugating enzyme E2 E2)
- RPL3 (ribosomal protein L3)
- DYNC1H1 (dynein cytoplasmic 1 heavy chain 1)
- POTEF (POTE ankyrin domain family member F)
- EGFR (epidermal growth factor receptor)
- AKAP12 (A-kinase anchoring protein 12)
- RAB27B (RAB27B, member RAS oncogene family)
- PPP1R15A (protein phosphatase 1 regulatory subunit 15A)
- ANKRD36 (ankyrin repeat domain 36)
- STAT1 (signal transducer and activator of transcription 1)
- PTK2 (protein tyrosine kinase 2)
- NPAS2 (neuronal PAS domain protein 2)
- ACTR3 (actin related protein 3)
- LDHA (lactate dehydrogenase A)
- PPFIBP1 (PPFIB scaffold protein 1)
- TGM2 (transglutaminase 2)
- PICALM (phosphatidylinositol binding clathrin assembly protein)
- APBB2 (amyloid beta precursor protein binding family B member 2)
- ZFAND3 (zinc finger AN1-type containing 3)
- SLC6A6 (solute carrier family 6 member 6)
- PKM (pyruvate kinase M1/2)
- MYO10 (myosin X)
- LRMDA (leucine rich melanocyte differentiation associated)
- APP (amyloid beta precursor protein)
- DOCK5 (dedicator of cytokinesis 5)
- TIMP1 (TIMP metallopeptidase inhibitor 1)
- MEF2A (myocyte enhancer factor 2A)
- ASPH (aspartate beta-hydroxylase)
- TOP1 (DNA topoisomerase I)
- GALNT18 (polypeptide N-acetylgalactosaminyltransferase 18)
- ARHGAP32 (Rho GTPase activating protein 32)
- CTNNA1 (catenin alpha 1)
- RPL4 (ribosomal protein L4)
- HSPA8 (heat shock protein family A (Hsp70) member 8)
- IFI44L (interferon induced protein 44 like)
- KANSL1 (KAT8 regulatory NSL complex subunit 1)
- NAV1 (neuron navigator 1)
- TANC2 (tetratricopeptide repeat, ankyrin repeat and coiled-coil containing 2)
- MSN (moesin)
- MACF1 (microtubule actin crosslinking factor 1)
- ATP13A3 (ATPase 13A3)
- ASCC3 (activating signal cointegrator 1 complex subunit 3)
- NPC1 (NPC intracellular cholesterol transporter 1)
- DCBLD2 (discoidin, CUB and LCCL domain containing 2)
- EIF4G2 (eukaryotic translation initiation factor 4 gamma 2)
- RAP1B (RAP1B, member of RAS oncogene family)
- CACNB4 (calcium voltage-gated channel auxiliary subunit beta 4)
- IMMP2L (inner mitochondrial membrane peptidase subunit 2)
- TFPI (tissue factor pathway inhibitor)
- ACTN4 (actinin alpha 4)
- PELI1 (pellino E3 ubiquitin protein ligase 1)

Decreased expression (100):
GAPDH, VIM, HSP90B1, FTL, IGFBP3, PTMA, TMSB10, BASP1, PABPC1, COXFA4L3, P4HB, EGR1, BLZF1, ZMYND8, EIF1, LMAN1, S100A6, IER3, VDAC1, RPLP1, KPNB1, CD55, DDIT3, SOS1, LOX,
P4HA1, RPLP0, ARF4, ABL2, PFN1, SYAP1, SRP54, SEC24A, SEC31A, GCC2, UPF2, HSPD1, GOLGA4, NCOA7, ZCCHC7, RPS21, MARCKS, WASF2, MT2A, RPS19, MYADM, DPYD, ANKRD28, MORF4L2, GSTP1,
FOSB, KCNQ5, MRPS6, TMEM263, FOS, KDM2A, BPTF, RIOK3, ARIH1, BTG1, RPL32, PCBP2, CSGALNACT1, PNRC1, FKBP10, RAB7A, MXI1, KDELR1, AKAP9, MBD5, MYO9A, PRKRIP1, ERO1A, HMGA1, CYP1B1,
KDELR2, SEC22A, NUCKS1, RPL34, FNBP4, HDAC9, ZFP91, CCNI, ARF1, CALM1, TXNIP, ZFP36L1, CCDC88A, UGP2, ARHGAP24, CLINT1, KLF6, KHDRBS1, MINDY2, ZNF609, SSH2, EIF2S2, LGALS1, PTPRK, SYT1
